Organism: Homo sapiens
Source: Enrichr library L1000 Kinase and GPCR Perturbations
Set type: genes differentially expressed after knockdown, knockout, mutation or overexpression of the named gene
Resource: https://clue.io/

Up-regulated or higher (300):
AAGAB, AANAT, ACKR4, ACSL4, ADA, ADAM3A, ADGRL3, ADISSP, AFDN, AGBL3, AKAP6, ALX4, AMELX, ANKRD6, ANXA2P1, AP4E1, ARHGEF15, ASIC3, ATP2B3, ATPAF2, ATXN3L, BCL9, BPESC1, BRD4, CAV3,
CBX7, CCDC121, CCDC144A, CCDC57, CCZ1, CD40LG, CDC14B, CDKL5, CEP131, CERNA1, CFAP298, CFAP410, CFAP43, CFAP46, CHRNB4, CHRND, CLCA2, CLDN17, CLXN, CRYBA4, CSNK1G1, CTAGE11P, CYBC1, CYLC2, DAPP1,
DELEC1, DNAI1, DNAI7, DPY19L1P1, DRD3, DUSP26, DZIP1, E2F2, EFHC1, ELMO2, EPHB6, ERC2-IT1, ERP44, ESRRB, FAM149B1, FAM182B, FLJ42627, FRYL, GCM2, GJA8, GLRA3, GOLGA2P5, GPATCH8, GPR17, GPR4,
GPR45, GRAMD1C, GTF2E2, GUCY1A2, HBBP1, HCRTR1, HDAC7, HEATR1, HEXA-AS1, HHLA2, HIPK1, HNRNPA3, HNRNPK, HOXB5, HRH3, HS3ST1, HSP90B1, HTR6, ID2, IFT81, IGH, ITGB1, ITSN1, IVNS1ABP, KANSL1L,
KANSL3, KCND2, KCNV2, KIF1A, KIF25-AS1, KLF17P1, KLK10, KNL1, KRTAP4-7, L3MBTL1, LARP7, LDB1, LENEP, LGALS2, LIN37, LOC100127886, LOC100130741, LOC1720, LOC51145, LOC57399, LRIT1, MAK16, MAML1, MAP2K5, MAP4K1,
MAPK4, MARK3, MAVS, MCM3, MCPH1, MEG3, MFSD11, MGC13053, MIIP, MIPEP, MIR600HG, MTA1, MTR, MUSK, MYCNOS, MYF5, MYH15, MYRF, NADSYN1, NDST1, NEK1, NEMP1, NFATC2IP, NKAPD1, NKX3-2,
NLRP3, NME8, NPM1, NRCAM, OBP2A, OGA, OR2F2, OR2W1, OR3A2, OR7A10, OR7E19P, OXLD1, P2RX2, P2RX7, PAPOLB, PCBD1, PDE6C, PDE6H, PDIA5, PHAF1, PHKA1, PIEZO1, PIK3R3, PIKFYVE, PLA2R1,
PLCB2, POU3F4, PPIAL4A, PPY, PRB3, PRF1, PRLR, PRPH2, PRR11, PRR34, PSORS1C2, PTBP2, PTTG2, QTGAL, RAB9BP1, RAD21L1, RAP1GAP2, RAP2B, RARB, RASGRP2, RBBP6, RBM17, RBM22, RECK, RFPL1,
RFX3, RIN2, RPL23AP32, RRM1, RUVBL1, S1PR1, SARAF, SCN2B, SELL, SEMA3D, SIK3, SKIL, SLC19A4P, SLC25A16, SLC25A42, SLC26A6, SLC27A5, SLC30A10, SLC35E2A, SLC39A8, SLC4A10, SLC7A11, SLC9A5, SLF2, SLITRK2,
SMG7-AS1, SMIM2, SOX1, SOX14, SPO11, SRSF1, ST6GALNAC2, STX2, SUB1, SULT2B1, SYCE1L, SYNE1, SYT12, SYT2, TAF7L, TAS2R14, TBC1D12, TBC1D8B, TBX1, TBX4, TCF3, TEX12, TEX13B, TGFB2, TGM4,
THAP9, TIGD6, TK1, TLX1, TMEM74B, TMUB2, TNK2, TNNT2, TNP2, TPP2, TRADD, TRAIP, TRIM58, TRMT44, TRPC6, TSNAXIP1, TTC3, TTC39A, TTTY2, TUBA8, UBQLN4, UCP1, UFSP2, ULK2, USH2A,
USO1, UST, VAC14, VPS13C, VPS45, WNT3, XRCC4, ZBTB20, ZBTB33, ZBTB7C, ZFP2, ZNF225, ZNF253, ZNF407, ZNF440, ZNF442, ZNF471, ZNF493, ZNF506, ZNF549, ZNF674, ZNF721, ZNF80, ZNF839, ZPR1P1

Down-regulated or lower (300):
EPPK1, STOML1, MAP4K2, IER2, BOK, COPE, TMEM258, NIF3L1, DTX3, PEX12, PKM, RPS10, SNHG20, HSD17B3, RUNX1, CTDSP2, KRT85, PSMD4, NSMCE4A, PCDHA5, KHK, FOXA2, NSL1, HSPB6, LFNG,
RAB35, ADAMTSL2, PIGO, BMP8A, CHRNA5, ATF6B, ESPL1, ZNF174, SNRPC, LAMA1, NTNG1, C13ORF41, NOL6, URGCP, LLGL1, MAPK14, KIAA0319L, FLJ20712, ZBTB7A, IL17RC, CIAO1, POP1, CD3E, TAAR3P, IL21R,
GALK1, PEX16, IDH3G, MOSPD3, IL1RAPL1, SEC14L5, PXN, PUF60, LOC400084, DOCK5, KCNC3, GSK3B, TGOLN2, C2CD2L, RPS6, ZNF821, CES2, ARID4B, RPS3, RPH3A, IGLV4-60, FAM76A, FNDC4, TMEM39A, CLEC3B,
SNIP1, RAD54L, PIK3CB, MACROH2A2, DLC1, RRN3, TEX261, RCL1, FAIM, PANX1, FAM184A, RPH3AL, COX17, STK4, GZMA, CCS, IGF2R, MAP3K10, DCTN2, EPHA4, KRT38, C21orf91, CDH18, AGMAT, CHRM4,
MT4, NPC1L1, L2HGDH, KPNA3, CYP3A43, ZNF557, RABIF, PIK3C2G, GABARAP, SLC25A40, ATP6V1D, SLC17A7, AFG2B, VPS26C, PLCB3, VEZT, POMGNT1, TMEM222, CDKN2D, CRYBA2, TADA3, MEPE, C3orf36, GGA2, ZBTB48,
AVP, MXRA8, CEPT1, ZFR, PHLPP2, OSTM1, PEX10, CHRNB1, LPCAT3, TRPM2, RHBDD3, KLHDC2, HOXA11, EPHX2, CA5A, C9orf40, SLIT1, CLTB, MYOM2, ELOVL1, EXD2, PPIH, SLC38A10, AP4S1, LRP5,
ARNT, ARAF, FSCN2, INTS12, IFNA2, ADAMTS2, PYY, LINC00328, PCDHGA9, SDC1, TMED7, PBX2, PCDHB12, TRIM33, MRPL35, DPEP1, PHOX2A, CACNA1F, CNR2, OR7C2, ZNF335, SYNJ1, PCDHB3, MIA2, SULT1A1,
KRT18, METTL16, ARFIP2, GPR137, AAAS, RHBDL1, MUTYH, ZNF410, LOC100506571, CACNG5, SCML2, NR2C2, GTF3C2, EML3, MAIP1, TMCO1, ALDOA, MCOLN3, TDP2, WNT10B, ZNF492, CHRNB2, ENTPD2, PLIN3, ACTR1A,
AKAP9, ARR3, ABCC6, PIK3R2, RGS6, FOXRED2, MAST2, MAGOH, B3GALT4, SLC5A5, ADAP1, SPTLC2, MGST2, ARSB, MVK, NGRN, GCGR, ATP5PD, NCLN, IL33R, PHLPP1, JPH3, GSK3A, FPR2, SYTL2,
ST14, GTF2F2, SLC43A1, ELF1, CPT2, ABT1, TAF6L, ICOS, ASB7, KIF5A, CDC42EP2, PCDHB11, RPL7A, NOC2L, BTNL2, CCDC88C, SS18, BCL2L10, SULT1A2, PAPPA2, CHMP5, PRKY, GDF5, H4C8, SRCAP,
CYTH3, BAGE, PPIF, RORA, OSBPL10, AOC2, LHX6, MBOAT7, AIFM1, ORC4, CCL22, RAB27B, EBF2, S1PR2, HSPE1, ADPRH, DUSP14, TCTN3, MYH9, SCRIB, MAP3K2, ZIC4, PGAM1, CLCNKB, ELK1,
RBM10, GPATCH3, DCAF11, MAGI1, KPNA1, FARSA, HACD3, SH2D2A, DPF3, CYP27A1, RPS4X, UMPS, GTF3C3, PDX1, PLTP, TTR, GPATCH4, MCM6, SMIM7, HNRNPAB, DDOST, FOS, PGP, AGFG2, TGFA

Gene set: VN1R2 knockdown 96h HCC515
